Set: BRD-K14618467_-666_A375_6.0_h_10.0_um
Species: Homo sapiens
Database: Harmonizome dataset LINCS L1000 CMAP Signatures of Differentially Expressed Genes for Small Molecules
Set type: small molecule perturbation
Association: gene-small molecule associations by differential expression of gene following small molecule perturbation
Measurement: gene expression by L1000 assay

Increased expression (44):
1060P11.3 ABCB1 AKAP8L ANXA10 ARMCX1 ASCL1 CDKN1A CEBPG CPE CXCL9 DNAJB9 ENPP2 EPB41L3 FAM131A FBXL12 FGFR2 FHL1 GAS1 GATA6 GPNMB HERPUD1 HLA-DQA1 HLA-DQB1 HOXD1 HSPA13
INSIG1 KRT14 MARCKS MBP MXRA5 PBX1 PLOD2 PTGER4 RPL36 SDC2 SEL1L3 SEMA6A SPON1 SST STXBP2 TNFSF10 TNNT1 TRPS1 XIST

Decreased expression (89):
- KRT7 (keratin 7)
- ALDH3A1 (aldehyde dehydrogenase 3 family member A1)
- HBB (hemoglobin subunit beta)
- SERPINE2 (serpin family E member 2)
- KCNN4 (potassium calcium-activated channel subfamily N member 4)
- RXYLT1 (ribitol xylosyltransferase 1)
- TM4SF1 (transmembrane 4 L six family member 1)
- EIF5A (eukaryotic translation initiation factor 5A)
- POLE2 (DNA polymerase epsilon 2, accessory subunit)
- LEF1 (lymphoid enhancer binding factor 1)
- DNAJB1 (DnaJ heat shock protein family (Hsp40) member B1)
- PHLDA1 (pleckstrin homology like domain family A member 1)
- EPHA2 (EPH receptor A2)
- NIT2 (nitrilase family member 2)
- SLC5A6 (solute carrier family 5 member 6)
- FBN1 (fibrillin 1)
- ITGA6 (integrin subunit alpha 6)
- S100P (S100 calcium binding protein P)
- CEMIP2 (cell migration inducing hyaluronidase 2)
- HSPA8 (heat shock protein family A (Hsp70) member 8)
- SOX9 (SRY-box transcription factor 9)
- MGP (matrix Gla protein)
- CADM1 (cell adhesion molecule 1)
- NT5E (5'-nucleotidase ecto)
- CHMP4A (charged multivesicular body protein 4A)
- ADGRG2 (adhesion G protein-coupled receptor G2)
- NEDD4 (NEDD4 E3 ubiquitin protein ligase)
- UBE2A (ubiquitin conjugating enzyme E2 A)
- IER3 (immediate early response 3)
- TLE1 (TLE family member 1, transcriptional corepressor)
- TSEN2 (tRNA splicing endonuclease subunit 2)
- ECM1 (extracellular matrix protein 1)
- CCN2 (cellular communication network factor 2)
- ANK3 (ankyrin 3)
- CDK6 (cyclin dependent kinase 6)
- PGD (phosphogluconate dehydrogenase)
- SPRY2 (sprouty RTK signaling antagonist 2)
- TCN1 (transcobalamin 1)
- SLC12A2 (solute carrier family 12 member 2)
- TGFBI (transforming growth factor beta induced)
- CST1 (cystatin SN)
- EPB41L2 (erythrocyte membrane protein band 4.1 like 2)
- CD55 (CD55 molecule (Cromer blood group))
- ACSL5 (acyl-CoA synthetase long chain family member 5)
- DKK1 (dickkopf Wnt signaling pathway inhibitor 1)
- FOSL1 (FOS like 1, AP-1 transcription factor subunit)
- PCOLCE (procollagen C-endopeptidase enhancer)
- APOBEC3B (apolipoprotein B mRNA editing enzyme catalytic subunit 3B)
- BEX1 (brain expressed X-linked 1)
- RCN2 (reticulocalbin 2)
- PRKCA (protein kinase C alpha)
- KRT18 (keratin 18)
- PLA1A (phospholipase A1 member A)
- MMP7 (matrix metallopeptidase 7)
- IGFBP3 (insulin like growth factor binding protein 3)
- CSGALNACT1 (chondroitin sulfate N-acetylgalactosaminyltransferase 1)
- AXL (AXL receptor tyrosine kinase)
- PON2 (paraoxonase 2)
- CEACAM6 (CEA cell adhesion molecule 6)
- GUSB (glucuronidase beta)
- GALNT10 (polypeptide N-acetylgalactosaminyltransferase 10)
- CRYBG1 (crystallin beta-gamma domain containing 1)
- ACOT9 (acyl-CoA thioesterase 9)
- SMAGP (small cell adhesion glycoprotein)
- CYP1A1 (cytochrome P450 family 1 subfamily A member 1)
- GPRC5A (G protein-coupled receptor class C group 5 member A)
- GALNT1 (polypeptide N-acetylgalactosaminyltransferase 1)
- SRGN (serglycin)
- HSPA1A (heat shock protein family A (Hsp70) member 1A)
- HMGA2 (high mobility group AT-hook 2)
- IFITM2 (interferon induced transmembrane protein 2)
- GADD45B (growth arrest and DNA damage inducible beta)
- SLPI (secretory leukocyte peptidase inhibitor)
- COL4A2 (collagen type IV alpha 2 chain)
- TRIM14 (tripartite motif containing 14)
- DLGAP5 (DLG associated protein 5)
- PRSS23 (serine protease 23)
- CEP15 (centrosomal protein 15)
- FSCN1 (fascin actin-bundling protein 1)
- SMAD3 (SMAD family member 3)
- CCND1 (cyclin D1)
- CD24 (CD24 molecule)
- DUSP5 (dual specificity phosphatase 5)
- IFITM1 (interferon induced transmembrane protein 1)
- MNAT1 (MNAT1 component of CDK activating kinase)
- MYBL1 (MYB proto-oncogene like 1)
- COL4A1 (collagen type IV alpha 1 chain)
- TIPARP (TCDD inducible poly(ADP-ribose) polymerase)
- RER1 (retention in endoplasmic reticulum sorting receptor 1)
